Gene set: CMAHP KO mouse GSE16438 sample 835
Species: Mus musculus
Database: Enrichr library Gene Perturbations from GEO
Study: GSE16438
Set type: genes differentially expressed after knockdown, knockout, mutation or overexpression of the named gene
Resource: http://www.ncbi.nlm.nih.gov/geo/

Up-regulated or higher (307):
1110038B12Rik, 1200015M12Rik, 2310066F23Rik, 2410006H16Rik, 2700079J08Rik, Actg1, Adh5, Adrm1, Adss1, Aga, Ahcy, Akr1a1, Anapc5, Ankrd23, Anxa5, Ap2m1, Apex1, Arfgap3, Arfip1, Arhgap44, Arl3, Arpc3, Atp5mf, Atp5mk, Atp6ap2,
Atp6v0c, Atp6v0e, Bag1, BC004004, Bcs1l, C1qb, C77673, Cacng1, Ccn1, Cct2, Cct5, Cd68, Cdc34, Cdipt, Cdkn1a, Cep85, Chchd1, Chrna1, Ciao2b, Cilp, Ckm, Clu, Coa3, Col5a2, Col6a1,
Col6a2, Copz2, Cox7a2l, Cox8b, Crip1, Csf1r, Cstb, Ctbp1, Ctsd, Ctsh, Ctsl, Ctsz, Ctxn3, Cxcl14, Cyba, D830039M14Rik, Dad1, Dctn2, Dctpp1, Dmac1, Dmp1, Dnajb9, Dnajc30, E430024C06RIK, Efhd2,
Eif1, Eif3i, Eif4e2, Elob, Emp3, Eno1b, Enoph1, Ereg, F2r, Fcgr3, Fdx2, Flot1, Flot2, Fnta, Ftl1, Ftl2-ps, Fxyd5, Gal, Gcsh, Gdi2, Glrx, Gm10709, Gm11847, Gm12508, Gm14419,
Gm19579, Gm20747, Gm2710, Gm3150, Gm5526, Gm6788, Gm8225, Gng10, Gng5, Gpx1, Gpx4, Grn, Gstm2, Gstp1, H2az1, H3f5, Hars1, Hax1, Hba-a2, Hcfc1r1, Hexa, Hexb, Higd2a, Hint1, Hjv,
Hmgn3, Hsd17b10, Hspb1, Htra1, Ifi30, Ifih1, Ifitm2, Il2rg, Immp1l, Impdh2, Ino80, Jsrp1, Kdg4, Kif26a, Klhl30, Klhl40, Krtcap2, Laptm4b, Lgals3, Lgmn, Lilrb4a, LOC100503055, LOC100504949, LOC630855, Lsm4,
Macrod1, Maf1, Mien1, Mpeg1, Mpz, Mrps24, Mt1, Mt2, Psap, Mtln, Mustn1, Mybph, Myf6, Myh3, Myh7, Myl4, Myl6, Mymx, Myog, Ndn, Ndufa13, Ndufb11, Ndufb2, Ndufb4c, Ndufc1,
Ndufs6, Ndufs7, Ndufv1, Nme2, Npc2, Nr2f6, Nsfl1c, Oaz1-ps, Pam16, Park7, Pcbp1, Pcna, Pcolce, Pdlim4, Pdpn, Pet100, Pf4, Pfn1, Pigp, Pink1, Pla2g7, Plekhb1, Plin2, Pltp, Polr2l,
Postn, Ppib, Ppp1ca, Ppp1cc, Prpf19, Prxl2b, Psenen, Psma7, Psmb3, Psmb5, Psmb6, Psmc3, Psmc4, Psmd14, Psmd5, Pttg1ip, Ran, Rbis, Rbm14, Rbm3, Reps1, Rexo2, Rnf187, Rnh1, Romo1,
Rpa1, Rpl10a, Rpl13, Rpl13a, Rpl18, Rpl18a, Rpl22l1, Rpl26, Rpl3, Rpl31-ps12, Rpl31-ps17, Rpl34, Rpl35, Rpl36, Rpl38, Rpl8, Rps11, Rps14, Rps16-ps2, Rps27a, Rps28, Rps7, Rps8, Rpsa, Rrad,
Rtn2, S100a11, S100a4, S100a6, Scamp2, Sdf2, Sdhb, Selenoh, Serpine2, Sertad4, Sf3a2, Sgca, Spp1, Sh3bgrl3, Shisa4, Slc44a2, Slc7a1, Smdt1, Smim30, Smpdl3a, Snrpb, Snrpd2, Snrpe, Snx17, Stab1,
Stmn1, Taf10, Tbcb, Tbrg3, Tcea3, Tecr, Tgfbi, Timp1, Tma7, Tmed10, Tmem176b, Tmem223, Tmem256, Tmod4, Tmsb10, Tnnt2, Tpm4, Trim63, Tuba1a, Tuba1b, Tubb2a, Tubb2b, Tubb6, Twf2, Tyrobp,
Ubald2, Uba52, Ugdh, Uqcc2, Uxt, Vps28, Zfp251

Down-regulated or lower (293):
Gpat3, Alpk3, Tnnt1, Gm10293, Nap1l4, Pros1, Coq10b, Mup7, Ddx5, Alb, Eno3, Col1a1, Scd1, Ybx3, Fth1, Nmrk2, Mup10, Rps27rt, Aplnr, Tpm2, Col1a2, Dbi, Myh4, Fhl1, Fabp4,
Agl, Zfp36, Foxn3, Rpl24, Ly6a, Dusp1, LOC100504128, Hacd3, Itgb1bp2, Tfrc, Tnni2, LOC100048884, Eif2s3y, Senp3, Cps1, Mdh1, Plac9, Sdhaf4, Lpin1, Ugp2, Utrn, Tstd2, Mdh2, 5330406M23Rik, Ppp4r2,
Ptp4a2, Ccdc43, Myoz2, Trim25, Igfbp5, Man1c1, Csde1, Plin4, Got1, Ddit4, Tmod1, Mrfap1, Etfb, Tmsb4x, Ostm1, Tor1aip2, Ndufa9, Atp5f1b, Slfn4, Vps26a, Ckmt2, Prxl2c, Vldlr, Uqcrb, Csrp3,
Ldb3, 5430421B17, Eef1a1, Hk2, Pvalb, Lmod2, Ndufs1, Rnf111, Dcn, Mmachc, Cd74, Hnrnpa3, Dynlt1a, Tomm34, Psmb7, Cstf2t, Srsf5, Apoo, 2310061I04Rik, Ss18l2, Acot13, Rpl10, Mlip, Atp5pb, Zfp422,
Nap1l1, Ppp2r1a, Lamc1, Epas1, Rps6-ps4, Bud31, Irf2bp2, Ndufb10, Trp53inp2, Nedd4, Ypel2, Tnnc2, Bcl6, Mef2c, Acat2, Ythdf2, Vdac1, Atp1b1, Hspe1, Malat1, Smg7, Ifrd1, Zranb1, Ptdss1, Myl2,
C4b, Kctd9, Tmem65, Uqcr10, C3, Amd1, Pptc7, Atp5pf, Retnla, Nudt4, Ccnl1, 9130401L11Rik, Rps3a1, C430045I18Rik, Kera, Ttn, Grb10, Serpinf1, LHFP, Neat1, Mcl1, Pttg1, Rgs5, Uqcrfs1, Ndufs3,
Gm4076, Aldoa, Laptm4a, Phtf2, Selenop, Dtx3l, Ssr3, Hnrnpa2b1, Idh3a, Acacb, Nfkbia, Fosl2, Myh1, Gask1b, Glul, Pdcd4, Ly6c1, Cfl2, Gm14434, Rilpl1, Col6a3, A130040M12Rik, 2610008E11Rik, Myom1, Irs1,
LOC100503214, Smpx, Fabp3, Pfkm, GM19586, Tob2, Mfn1, Tecpr2, Slc25a4, Ywhae, Hadh, Myl1, Uqcrc1, Naca, Fat1, Atp5mc3, Thbs4, Tug1, Ets2, Mbd6, Rfx5, Actc1, Ghitm, Acta1, Myh2,
Cfd, Ldhb, Pdha1, Wdr7, Casq1, Usp2, Sdha, Angptl7, Egr1, Rsl24d1, Rassf3, Decr1, Zbtb16, Mylk4, Cpeb3, Sparc, Ar, Mybpc1, Bhlhe40, Atp5po, Ryr1, Sgk1, Rplp2, Trp53inp1, AI426330,
Rpl32, Eef1b2, Timp3, Myadm, Kif1b, Mylpf, Dpep1, Zfp317, Calr, Atp5mj, 2210419D22Rik, Twnk, Elovl5, Zscan26, Zmpste24, Adipoq, Slc43a3, Tmem181b-ps, Rpl14-ps1, Mrpl42, Abce1, Actn2, Atp1a2, Phlda3, B2m,
Slc25a46, Pdk4, Cyp2e1, Atp5pd, Cs, Col3a1, Trappc8, Plekhh1, Ndufa8, Ivns1abp, Cacna1s, Idh1, Gadd45g, Ppp1r27, Fos, Phyh, Mb, LOC100505173, Gpbp1, Erdr1x, Coxfa4, Ttr, Inmt, BC094435, Larp4b,
Ndufb5, Mtres1, Mcur1, Abcg2, Spop, Apoa2, Mat2a, Tnnt3, Atp2a1, Tnxb, Rps24, D9Ertd256e, H19, Hectd1, Rpl37rt, Gapdh, Synpo2, Morf4l1-ps1
